Organism: Homo sapiens
Source: Enrichr library Old CMAP
Set type: genes differentially expressed after treatment with a drug or compound
Resource: http://www.broadinstitute.org/cmap/

Up-regulated or higher (100):
ANKLE2, ANP32A-IT1, AOX1, ARHGAP33, ARHGEF1, ARMC8, ATP10B, BAZ2A, BIN1, BLTP1, BMP4, BMP5, BTF3P11, C8A, CACNA1G, CACNA1I, CD82, CDADC1, CEP250, CHRNB1, CLCN7, CLUL1, CSF1, DOCK6, EDDM3A,
EN2, EPHX2, EZR, FADS3, FEZ2, FHL1, FURIN, GAP43, GNA14, GNG13, GPR137, GPR153, GREB1, GSPT1, H2AC14, H4C4, HIPK2, HOXC8, IDS, IFT54, IQCC, ITGB4, KIF13A, KRT19P2, LARP6,
LEPR, LOC100287025, LOC171220, LYL1, MXD3, NCAPH2, NCF4, NIPAL3, NOL12, NR4A1, PACS1, PAX5, PBXIP1, PCSK6, PHLDB1, PIDD1, PIP5K1A, PLAU, PLEKHS1, POU4F2, PRB3, PRF1, PSG4, RAI2, RERE,
RGS12, RNF19A, SEMA4D, SFRP4, SIX3, SLC48A1, SLCO2A1, SMC4, SP110, SPINK1, SPTLC3, SRD5A3, STRA6, TAPBP, TFF2, TLR5, TMEFF1, TMPRSS2, TRIM36, TRIO, UBE2B, USP19, ZNF446, ZNF493, ZNF783

Down-regulated or lower (100):
- CTDP1 (CTD phosphatase 1)
- AFAP1 (actin filament associated protein 1)
- UPK3B (uroplakin 3B)
- PCSK1N (proprotein convertase subtilisin/kexin type 1 inhibitor)
- LMO2 (LIM domain only 2)
- MFAP2 (microfibril associated protein 2)
- IFI6 (interferon alpha inducible protein 6)
- MACIR (macrophage immunometabolism regulator)
- OGDH (oxoglutarate dehydrogenase)
- OR7E156P (olfactory receptor family 7 subfamily E member 156 pseudogene)
- C1orf105 (chromosome 1 open reading frame 105)
- VPS39 (VPS39 subunit of HOPS complex)
- MAGI1 (membrane associated guanylate kinase, WW and PDZ domain containing 1)
- ERN2 (endoplasmic reticulum to nucleus signaling 2)
- NAT9 (N-acetyltransferase 9)
- LHX6 (LIM homeobox 6)
- KYAT1 (kynurenine aminotransferase 1)
- ELMO3 (engulfment and cell motility 3)
- NPTX1 (neuronal pentraxin 1)
- GLS2 (glutaminase 2)
- ZNF778 (zinc finger protein 778)
- WDR25 (WD repeat domain 25)
- ZNF668 (zinc finger protein 668)
- MVD (mevalonate diphosphate decarboxylase)
- PLEKHB1 (pleckstrin homology domain containing B1)
- RPL13P5 (ribosomal protein L13 pseudogene 5)
- CHRM3 (cholinergic receptor muscarinic 3)
- MON1B (MON1 vesicular trafficking associated B)
- DGCR11 (DiGeorge syndrome critical region gene 11)
- SRPX (sushi repeat containing protein X-linked)
- XAB2 (XPA binding protein 2)
- STYK1 (STY kinase 1)
- PGP (phosphoglycolate phosphatase)
- FAM184A (family with sequence similarity 184 member A)
- FRS2 (fibroblast growth factor receptor substrate 2)
- TDRD1 (tudor domain containing 1)
- IRF9 (interferon regulatory factor 9)
- TRIM21 (tripartite motif containing 21)
- NAGPA (N-acetylglucosamine-1-phosphodiester alpha-N-acetylglucosaminidase)
- TRMT2A (tRNA methyltransferase 2A)
- DCUN1D2 (defective in cullin neddylation 1 domain containing 2)
- USP5 (ubiquitin specific peptidase 5)
- XPNPEP3 (X-prolyl aminopeptidase 3)
- EDC3 (enhancer of mRNA decapping 3)
- MAP3K20 (mitogen-activated protein kinase kinase kinase 20)
- ATP13A2 (ATPase cation transporting 13A2)
- KPTN (kaptin, actin binding protein)
- USP27X (ubiquitin specific peptidase 27 X-linked)
- DYRK3 (dual specificity tyrosine phosphorylation regulated kinase 3)
- DSCAM (DS cell adhesion molecule)
- RFTN1 (raftlin, lipid raft linker 1)
- NT5E (5'-nucleotidase ecto)
- ZNF862 (zinc finger protein 862)
- DNAJC13 (DnaJ heat shock protein family (Hsp40) member C13)
- JUNB (JunB proto-oncogene, AP-1 transcription factor subunit)
- AMT (aminomethyltransferase)
- TRPM4 (transient receptor potential cation channel subfamily M member 4)
- SYCP2 (synaptonemal complex protein 2)
- C1GALT1 (core 1 synthase, glycoprotein-N-acetylgalactosamine 3-beta-galactosyltransferase 1)
- ZFP69B (ZFP69 zinc finger protein B)
- HCAR3 (hydroxycarboxylic acid receptor 3)
- NPY1R (neuropeptide Y receptor Y1)
- PEX26 (peroxisomal biogenesis factor 26)
- TUT1 (terminal uridylyl transferase 1, U6 snRNA-specific)
- FAAP100 (FA core complex associated protein 100)
- ORAI3 (ORAI calcium release-activated calcium modulator 3)
- RAMP1 (receptor activity modifying protein 1)
- TBC1D17 (TBC1 domain family member 17)
- KLHL28 (kelch like family member 28)
- FBXL6 (F-box and leucine rich repeat protein 6)
- C1orf159 (chromosome 1 open reading frame 159)
- MYO19 (myosin XIX)
- ATF3 (activating transcription factor 3)
- GLI3 (GLI family zinc finger 3)
- NIPAL2 (NIPA like domain containing 2)
- GYS1 (glycogen synthase 1)
- IFI27 (interferon alpha inducible protein 27)
- PLD3 (phospholipase D family member 3)
- LZTS3 (leucine zipper tumor suppressor family member 3)
- VLDLR (very low density lipoprotein receptor)
- AHCTF1 (AT-hook containing transcription factor 1)
- FBXL15 (F-box and leucine rich repeat protein 15)
- ABHD14A (abhydrolase domain containing 14A)
- LRIG1 (leucine rich repeats and immunoglobulin like domains 1)
- CGA (glycoprotein hormones, alpha polypeptide)
- SMCO4 (single-pass membrane protein with coiled-coil domains 4)
- GPR157 (G protein-coupled receptor 157)
- R3HCC1L (R3H domain and coiled-coil containing 1 like)
- PPP1R9A (protein phosphatase 1 regulatory subunit 9A)
- ZNF141 (zinc finger protein 141)
- H2AC16 (H2A clustered histone 16)
- TUBA3D (tubulin alpha 3d)
- SMPD2 (sphingomyelin phosphodiesterase 2)
- PLA2G3 (phospholipase A2 group III)
- ARHGAP45 (Rho GTPase activating protein 45)
- CDK20 (cyclin dependent kinase 20)
- CYP26A1 (cytochrome P450 family 26 subfamily A member 1)
- CIDEB (cell death inducing DFFA like effector b)
- RPL23AP32 (ribosomal protein L23a pseudogene 32)
- DNAJC24 (DnaJ heat shock protein family (Hsp40) member C24)

Set: hexamethonium bromide-4965
